Organism: Homo sapiens
Source: CM4AI KOLF21J CRISPRi Gene Perturbation Atlas, Harmonizome

Up-regulated genes (243):
ABCB11, ABHD1, ACSL5, ACSM1, ACTG2, ADGRD1, ADGRL4, ADH6, ADORA2A, AGT, AKAP14, AKAP6, ALDH1L1, AMH, ANKRD65, ARHGAP36, ARHGEF33, ART5, ATAD3C, ATF4, BARD1, BEST1, BHLHE41, BIK, BMX,
BTLA, C10orf67, C11orf86, C16orf96, C20orf203, CAPN3, CATSPERZ, CBFA2T3, CBX4, CCDC198, CCDC63, CD36, CD79A, CDH6, CDHR5, CFAP119, CHP2, CHRD, CHST5, CLNK, CLPB, CLPSL1, CMTM1, COA5, COX7A1,
CPLX3, CRACDL, CRH, CRHR1, CRIP2, CST7, CTAGE9, DBP, DCAF4L1, DDIT3, DIO1, DKKL1, DLL4, DNAH12, DNAH17, DNAH8, DPM1, DUSP14, EHD2, EIF3CL, EIF4A1, ELMOD1, ERAS, FADS6, FAM240A,
FKBP1C, FOXP2, FRMPD1, GGN, GJB5, GJD2, GLIPR1, GOLGA8A, GOLT1A, GPR162, GPR22, GPR3, GPR55, GPR62, GPR78, H1-6, HAL, HAO2, HBQ1, HCN2, HIVEP3, IL16, IL6R, INHBA, INSM1,
INSYN1, ITGAL, ITIH6, KCNA2, KCND3, KCNK13, KCTD19, LHX1, LOC124900192, LRRC19, LRRIQ1, LTB4R2, LTBP2, LTBR, LY6H, LYNX1, LYSMD4, MAGEA4, MAP1LC3A, MAP1LC3C, MARCHF9, MBLAC1, MIEF2, MITF, MMP3,
MPP4, MR1, MT1HL1, MUSK, MYF6, MYH7B, MYL11, MYO1H, MYORG, N4BP1, NBPF9, NFKBIE, NGB, NLRP10, NLRP2, NOTCH4, NPAP1, NPFFR1, NR2E3, NTF4, NTRK2, NUTM2F, OR10A6, OR2AG2, ORC6,
OXCT2, OXSM, PATL2, PAX3, PCDHA6, PCDHA9, PCDHB6, PCDHGA11, PCDHGB1, PCDHGB2, PENK, PGF, PHYHIP, PHYHIPL, PKD2L1, POLR2F, POLR2J2, PRDX2, PRPH, PRR22, PRSS22, PSMC2, PTCH2, PTPN20, RAB24,
RANBP3L, RASA4B, RASGRP1, RASGRP3, RASSF10, RBM20, RBM24, RBPJL, RERGL, RGPD5, RHOU, RNF113B, RORB, RPRML, RSL1D1, RTN4RL1, RUFY4, SACK1A, SAG, SCNN1G, SCRN3, SEC14L5, SELPLG, SERPINF1, SGMS2,
SH3GLB1, SLC12A5, SLC16A13, SLC23A3, SLC26A3, SLC26A4, SLC9B1, SMIM32, SMPD1, SPDYE6, SPEF1, SPMAP2L, SPMIP8, SPNS2, STEAP4, STRC, SUMO2, TAPBPL, TCL1A, TDRD9, TEX48, TICAM2, TIFA, TIMD4, TMC3,
TMC8, TMEM61, TMPRSS11F, TNS2, TOMM40L, TPST2, TSPAN19, TTR, UPK3BL2, WDR64, YPEL3, ZC3H11C, ZCCHC18, ZFP36L2, ZNF226, ZNF324B, ZNF468, ZNF703

Silenced gene: UBTD2
